Organism: Homo sapiens
Source: Harmonizome dataset Tahoe Therapeutics Tahoe 100M Perturbation Atlas
Set type: drug perturbation
Association: gene-drug perturbation associations by differential expression of gene following drug perturbation
Measurement: gene expression by RNA-seq

Increased expression (100):
ZMYND8, NDRG1, H1-0, STS, EGLN3, GRK3, P4HA1, RNF149, NEDD9, ATP2C2, PCK1, GNPDA1, ERBIN, ALPK1, RAD51B, MSI2, CHST11, ESYT2, TXNIP, GBE1, DYNC2I1, NPEPPS, FTH1, ATP10B, SAMD4A,
STYXL2, ITGA6, DIAPH3, TRIO, ARHGEF10L, MGAT5, IGFBP3, CCNL1, FOSL2, PPARG, SCARB1, LPCAT1, PLOD2, STK39, SEMA4B, PHLDA1, PFKP, ZNF395, KIF16B, FNDC3B, SORBS1, CNOT11, CD46, FAM13A, VEGFA,
CSTPP1, APOL2, EPSTI1, ZFP36L1, EFHD2, ARHGAP26, ABCA1, SLC2A1, CLMN, CORIN, TPCN1, SLC22A23, ERO1A, PADI1, MYO10, PFKFB3, TJP2, SPATA6L, PTEN, PTPN12, INPP4B, GMDS, SH3PXD2A, PARP8, XDH,
TMPRSS4, CDK19, MAP3K20, FKBP9, ARRDC3, MAML2, MLPH, ZNF148, DLG1, TSHZ2, RFX2, FHIP1A, TMEM165, FOSB, CLDN4, RAPGEF5, FGD5, MACC1, MMP24OS, CAMK1D, DDIT4, BCLAF1, HUNK, ZKSCAN1, GABRE

Decreased expression (100):
TPT1, HSPA5, GCLC, DNAJC3, INTS6, GAPDH, ANXA2, HSP90B1, SPTBN1, LCN2, GFPT1, MAP7, PHF3, FTL, LRCH1, ERN1, SQSTM1, PERP, RPS6, ACTG1, N4BP2L2, RRBP1, SNTB1, PARP14, DSCAM,
PABPC1, VCL, GOLGB1, ELOF1, EIF1, PKM, RNF213, EFNB2, B2M, HCN1, NRIP1, CANX, RPL12, FNDC3A, ANKHD1, PDIA3, EPCAM, TM9SF2, AHI1, YAP1, SIPA1L2, SLC12A2, TTC3, PIBF1, ZSWIM6,
RPL34, RBM39, PLSCR2, RPL23, XAF1, RPL7L1, LIMA1, DNAJC15, RNF43, NIPBL, ERC2, RPL35A, SFTPA2, MUC20, CALM2, RPS8, HLA-B, TJP1, HM13, SP100, TNFRSF10B, NFAT5, IFIT3, POF1B, MYO1E,
IQGAP1, CLTC, SEC31A, PCCA, HSP90AA1, IFNGR1, UGDH, HSPH1, IFI6, CTNNA1, RUNX1, JUN, RPLP0, HDLBP, DSTN, MX1, RPL9, RPL19, RPL31, B4GALT5, SERINC5, P4HB, RAB7A, CSNK1A1, ANKRD11

Gene list: Regorafenib_COLO 205
Regorafenib perturbation in COLO 205 cell line (Tahoe Therapeutics)
